Silenced gene: ZNF214
Species: Homo sapiens
Database: CM4AI KOLF21J CRISPRi Gene Perturbation Atlas, Harmonizome

Up-regulated genes (236):
PDE6A, GASK1B, GHRHR, FAM43B, PARP6, F2, WDR87, DIRAS2, MTBP, IL2RB, LIX1, ACR, VWA5B2, CXCR5, LTF, KCNE2, RNF19A, SMTNL2, SNCA, CDH7, BRINP2, FBXO40, IRGM, BATF, TNIP1,
SIDT1, TLE6, TPPP2, SCN1A, NHLRC4, OR52N2, C2orf66, MYO16, SLC6A2, GABRB2, ACAP3, C9, UQCC4, DSG1, CFAP46, KCNK15, FGFBP1, TAS2R13, CD300A, LGALS2, DNAJC22, PHF21A, GBX2, CMTM5, CCDC134,
OPTC, CLDN34, KCNE1, MUCL1, TXNDC8, OR52E5, ODAPH, MS4A10, TEX12, LTBP2, PRH1, TRPM5, PRSS38, ACVRL1, PLA1A, CIMIP3, YBEY, ITIH2, OVCH1, CDHR4, IDO2, HSFX3, SLC38A11, MOXD1, RANBP3L,
CPA2, GOLGA6A, PAX7, AADACL2, PRDM1, GLIPR1, SLC22A9, SPACDR, FAM209A, SLC6A13, PDCL2, BRDT, CCNA1, MZF1, BPIFC, ZFHX4, KCNN4, ABCG5, ARL5C, TNFRSF4, KLK14, SLCO1C1, SLC10A5, WDR64, PDK4,
TRIM60, PCDHGA11, SULT4A1, LIPK, NRROS, ART3, AADACL4, CXCR6, NTSR1, UBE2NL, UBQLNL, C13orf46, COL17A1, ACER1, TMEM45B, PHACTR3, F2RL2, ZNF106, JSRP1, AMER2, GJC2, B3GNT8, KCNJ9, SMPD1, DYTN,
SIGLEC9, RAB1A, EGR3, TEC, PAX9, PAGE4, TMEM88, WFDC13, NQO2, CLEC14A, RERGL, ZNF468, HNRNPAB, POU5F2, C6orf118, GABRR1, MINAR2, TPD52L3, PGM5, OR51M1, DIO1, BGN, COL20A1, CCDC197, EFCAB3,
PRDM12, FAM163A, CBLIF, F7, GBA3, CLCNKA, TTC16, RAB3GAP1, FAIM2, CD38, AVP, CFI, SLC16A5, ALAS2, TMED6, PRSS41, PEBP4, MSANTD1, NDRG1, MAP6, SMIM12, HGD, CD274, HCRTR2, ATP6AP2,
FNDC1, SIX1, PCDH8, MLANA, TMPRSS3, ELOA2, VCX3B, ACOT1, FMO2, KLHL33, FAM90A1, ASTN2, RAD9B, PGAM4, TMEM200B, PEAK3, RBM24, ATG4A, SLC25A41, ZHX1, ITGB2, WFS1, HILPDA, CFHR4, APLN,
NET1, OR8A1, GNA15, COQ5, TMEM255A, NT5DC4, MT1A, RORC, TMPRSS4, TSNAXIP1, ADAT3, CYSLTR1, PLN, MS4A4A, GRK4, RHOJ, GDF10, TMEM238L, INSYN1, STX12, ZNF208, NRSN1, ONECUT1, PAX6, DIPK1C,
FAM240C, ARHGAP36, KLHL1, GATA3, IHO1, HLF, GRIN3A, ZDHHC19, ABLIM3, USH1G, QRFP
